Set: Sildenafil-90 uM in DMSO-Rat-Primary rat hepatocytes-0.67d
Species: Rattus norvegicus
Database: Enrichr library DrugMatrix
Set type: genes differentially expressed in rat or human cells and tissues after a compound
Resource: https://ntp.niehs.nih.gov/drugmatrix/

Up-regulated or higher (306):
Abcc2, Abcf1, Acly, Acox1, Acsl4, Acy1, Adh1c, Adipor2, Adm, Adora3, Adprs, Ak2, Anxa5, Ap1ar, Apoa5, Apoc1, Arl8a, Arl8b, Armc10, Asah1, Asns, Atf3, Atg101, Atp1b3, Atp5f1d,
Atp5mc1, Atp6ap2, Atp6v0b, Atp6v1a, Atp6v1c1, Atp6v1f, Atp6v1h, Bhlhe40, Bri3, Brk1, Brms1, Btg2, Bzw1, C17h6orf62-ps1, C1qbp, Canx, Casp4, Casp7, Cc2d1b, Ccng1, Cd63, Cdc50a, Cert1, Chac1, Chka,
Cib1, Cisd1, Cnn3, Cnppd1, Coa5, Commd6, Commd8, Commd9, Comtd1, Cope, Cox5a, Creg1, Cstb, Ctsd, Ctsf, Ctsl, Cuta, Cyb5b, Cyp51, Dclre1a, Degs1, Dennd5a, Dgat2, Dnajb9, Dnajc3,
Dnase2b, Dot1l, Dpm2, Dpp7, Dsp, Dus1l, Eef1e1, Eef1g, Eef2, Egln1, Eif2s1, Eif2s2, Eif4ebp1, Eif5, Esam, Etf1, Fads1, Fads3, Fasn, Fbxo6, Fdft1, Fkbp1a, G0s2, Gabarap, Gadd45a,
Gars1, Gem, Glmp, Glod5, Gnai3, Gpnmb, Grhpr, Grn, Gstp1, Gtpbp2, Hadhb, Hbp1, Hbs1l, Herpud1, Hexa, Higd2a, Hip1r, Hmgcr, Hmgcs1, Hmox1, Hprt1, Hsd3b7, Hspa5, Hspa8, Hspb8,
Iah1, Iars1, Idi1, Ifrd1, Inhbe, Ipo4, Jpt2, Kcna2, Klf6, Kti12, Lamp1, Lamtor1, Lamtor3, Lars1, Lcn2, Ldha, Lgals3, Litaf, Lmbrd1, LOC100912041, Lss, Ltap1, Mag, Maml3, Manbal,
Manf, Map2k1, Mapk6, Mat2b, Me1, Mgat4b, Minpp1, Mogs, Mrps18b, Mrps5, Mrto4, Msmo1, Mthfd2, Mvd, Mvk, Myh9, Ndrg1, Nlgn2, Nme6, Npc2, Npm1, Nrbp1, Nsdhl, Nsmce2, Ntmt1,
Nupr1, Olig1, Orm1, Osbp, Oser1, P2ry2, P4hb, Pawr, Pdcd6, Pdia4, Pdrg1, Pecr, Pelo, Phb2, Pitpnb, Plat, Plekhb2, Plin3, Plk2, Pmm2, Pmvk, Pnpla2, Polr2i, Ppif, Ppm1a,
Ppp1r15a, Ppp2r1b, Prdx1, Prph, Psat1, Psmb7, Psmc4, Psmd2, Psmd3, Psmd6, Psph, Pttg1ip, Rab11fip5, Rab24, Rack1, Rbm8a, Rexo2, RGD1561181, RGD1565157, Rnasek, Rnh1, Rnps1, Rpl10, Rpl10a, Rpl12,
Rpl23, Rpl39, Rpl6, Rps15, Rps3a, Rps6, Rraga, Rsad2, Rufy1, Sars1, Sc5d, Scarb1, Sdf2l1, Sec11a, Secisbp2l, Septin2, Serp1, Sert1, Sgta, Sigmar1, Skap2, Slc17a5, Slc38a2, Slc3a2, Slc48a1,
Smad5, Smim7, Smox, Spns1, Srm, Srsf11, Stbd1, Steap3, Stk10, Stmn1, Sub1, Taldo1, Tceal9, Tecpr1, Tmbim6, Tmed2, Tmem147, Tmem222, Tmem254, Tmem256, Tmem38b, Tmem50a, Tmem50b, Tmem9b, Tollip,
Tpp1, Tprg1l, Tpt1, Trappc2l, Trir, Trnt1, Tuba1b, Txn1, Txndc12, Txnl4b, Uap1l1, Ube2b, Ube2f, Ufsp2, Ugcg, Uso1, Usp14, Vdac3, Vegfb, Vps11, Vps29, Wars1, Wbp2, Wdr12, Wdr45,
Yae1, Yars1, Ybx3, Ypel3, Ywhag, Zfp655

Down-regulated or lower (294):
A2m, Abcb11, Abhd2, Acaa2, Acadl, Acadvl, Acta1, Acta2, Adi1, Adtrp, Auh, Agrn, Ak3, Akr1a1, Akr7a3, Alad, Alb, Aldh3a2, Ankrd13c, Anp32a, Apcs, Apoa1, Apoa2, Apoe, Arap1,
Arf4, Arhgap8, Arl6ip5, Asgr1, Atp5f1a, Atp5mc3, Avpr1a, Bkgd, C13h1orf115, C2, C3, C4bpa, C4bpb, C9, Ca3, Calm3, Ccdc47, Cd1d1, Cd302, Cd74, Cdc42, Cdh1, Cdh17, Cdo1, Cdv3l1,
Cfi, Churc1, Cideb, Cldn3, Cnp, Comt, Cops9, Copz1, Cox7b, Cp, Cpb2, Cr1l, Crym, Csrp1, Ctnnal1, Cxcl1, Cxcl10, Cxcl11, Cxcl9, Cxxc5, Cyp1a2, Cyp26b1, Cyp2c22, Cyp2c6, Cyp2e1,
Cyp3a18, Cyp3a23-3a1, Dab2ip, Decr1, Dhrs1, Dio3, Dlc1, Dnpep, Dpp4, Dram2, Dusp3, Dynll1, Ebpl, Ei24, Eif3h, Enpp3, Ephx1, Ethe1, F10, F5, Fabp1, Fabp7, Fam162a, Fetub, Flna,
Fth1, Gamt, Gbe1, Gc, Gclc, Gclm, Gda, Gldc, Glul, Glyatl2, Gnb1, Gstm1, Gstt3, Hadh, Hao2, Havcr1, Hdhd5, Hmgn1, Hp, Hrg, Hsd17b6, HSD3B, Hspe1, Il1rap, Ilk,
Immt, Irf2bpl, Irf7, Itih3, Itm2c, Kank1, Kdelr1, Khk, Pnp, Lcat, Ldhal1, Lhpp, Lman1, LOC100125365, LOC100910973, LOC120101643, LOC685548, Lsr, Lurap1l, Lyplal1, Mal2, Map2k5, Mdh2, Mfn2, Mgat1,
Mgst1, Mif, Mpc1, Mpnd, Mrpl16, Mrps16, Msl3, Mtarc2, Mxd4, Nap1l4, Ndufa5, Ndufb10, Ndufb5, Ndufb7, Nfe2l2, Nipsnap1, Nipsnap3a, Nme2, Nme3, Nr0b2, Nrep, Oas1k, Pah, Palm2akap2, Park7,
Pcbp1, Pdcd6ip, Pdia3, Pdlim1, Pgap6, Pgrmc1, Phlda3, Pigr, Pkdcc, Plbd2, Pmpca, Pole4, Pon1, Ppfibp1, Ppp1r3c, Prdx4, Proc, Psma4, Psmb10, Psmb3, Psmb9, Psmc2, Psmd5, Psme1, Psme2,
Psme4, Ptgr1, Ptpn11, Pts, Pxmp2, Pyroxd2, Rab11a, Rarres2, Rbbp7, Rbis, Rbp1, Reln, RGD1564906, Rhoa, Rhoc, Rida, Rnase4, Rps11, Rps8, Rpsa, Rrp7a, S100a16, Selenbp1, Selenof, Selenop,
Serbp1, Serpina10, Serpina3c, Serpina3m, Serpina3n, Serpinb9, Serping1, Sh3bgr, Shfl, Slc16a3, Slc22a18, Slc40a1, Slc4a4, Snrpb, Snrpel1, Snw1, Sod1, Son, Sox4, Sparc, Spp2, Sptbn1, Srd5a1, Srrm2, St3gal6,
Stard10, Stt3b, Sult1a1, Swi5, Tagln, Tagln2, Tardbp, Tbca, Tcp1, Tgm2, Timcc, Tjp2, Tm4sf4, Tm9sf2, Tmed7, Tmed9, Tmem14c, Tmem176a, Tmem183a, Tmem205, Tnfaip1, Tram1, Trap1, Tsc22d1, Tsc22d4,
Tsen34, Tspan3, Ttc19, Ttn, Tubb4b, Uba2, Ube2l6, Ubl3, Ugp2, Ugt2b15, Uqcrh, Urah, Usp18, Vegfa, Vps9d1, Vtn, Wbp1l, Wdr1, Zfp36l1
